# Rpe65 KD mouse GSE3249 sample 1143

Organism: Mus musculus
Source: Enrichr library Gene Perturbations from GEO
Set type: genes differentially expressed after knockdown, knockout, mutation or overexpression of the named gene
Resource: http://www.ncbi.nlm.nih.gov/geo/

Up-regulated or higher (330):
Stra6, AI429214, Lsm11, Lrp4, Igsf9, Lsm12, Grp, Cpxm2, C030013E06Rik, Qpct, Agt, Tubb2a-ps2, Pltp, Plvap, Kcnj10, Sh3gl3, Abca9, Me1, Pmp22, A2m, Gm9930, A230103L15Rik, Psg16, A330076H08Rik, Tmem121,
Zfp600, Alpk2, Thbs1, Slc6a2, C77673, Cfap54, Col16a1, Gm5617, Krtap3-1, Myb, Itgb1bp1, B9d1, Tmem181a, Rdh10, Gm4983, 1110059G02Rik, Ptprg, Cfap126, Gdpd3, Ephx1, Calml4, Gamt, Clic6, Iqgap1, Renbp,
Krt12, Mertk, Lrrc2, 4930570G19Rik, Triqk, Zfp704, Slc6a20a, Gstt2, Slc10a4-ps, Gpc3, Slc7a10, Abcc4, Ifi35, Tmem26, Ntn4, Ermardl1, Sox30, Kcne5, Lefty1, Pip5k1b, Kansl1l, Fads3, Met, Fap, Aars2,
Nnat, Drc10, Trhde, Sbspon, B230354O11Rik, 9430037G07Rik, Stat6, LOC100505088, Csf1r, Nme4, Bkgd, Parm1, Ap4m1, Abhd2, Spock1, Slc39a12, Eva1a, C030026M15Rik, Inpp5k, Tmem98, Tmem117, 5330439K02Rik, Gpr143, Cdk5rap1, Cpa2,
Tescl, Rbp1, Ttr, Ppp1r3b, Pisd-ps1, Plcb3, Nudt6, Fhit, Gnb3, Atxn7l2, Npepps, Cfh, 5430411C19Rik, Pam, Tyr, Ech1, 9630015K15Rik, Sdr42e1, Mmgt2, Xlr3b, Gsta4, Pccb, H2-T7, Fxyd7, Col4a4,
Rgs13, Parp16, Stat3, Rnase4, S100a1, Slc6a13, Sult1c1, Zfp575, Gfap, Islr, Sostdc1, BB114814, Pbxip1, Fgf2, Mest, Dpy19l3, Nat1, Gsta2, Upk3bl, Rasgrp3, Dct, Gldc, Abca1, Trf, A930036K24Rik,
Slc1a1, 9330159M07Rik, 1500004F05Rik, Agtr1a, Nt5dc2, Armc5, Anxa4, Bmp6, Igfbp2, Zfp939, Gprc5b, Wfdc2, Tst, Tmem67, Btc, Tfcp2, Man1a, Krt18, Sgk3, Gm13238, Ctxn3, Grk1, Zfp983, Bdh2, Thnsl2,
BC030870, Phgdh, Edn2, Card10, Trpm3, Syndig1, Fah, Cox8b, Samd5, Gm9798, Apela, Cdc42ep1, Krt1, Prdm11, Stard13, Cd9, Rnf207, Gip, Ptgds, Igsf11, Igfbp5, Uggt2, Acsf2, Pon3, Trpm4,
Lrp2, Lad1, Gstt3, Tmem41a, Gstt1, Hrh2, Col8a1, Myrf, Cst6, Hyal1, Sema3c, Tmem89, Hmgcs2, Nog, 9530067D14Rik, Tax1bp3, Gnb1, Mtrr, Emc9, Gmppb, Twf1, Atp23, Krt8, Pon1, Mrap2,
Sumf2, Oca2, Ermn, Acaa2, Slc26a7, Pnma8b, Thbs4, Akap12, GM19512, Sorbs3, Bhlhe40, Gmpr, Dynlt1a, Blvrb, LOC624295, Smg1, Bmp4, Col8a2, Dusp6, Setdb2, Thg1l, 1700120K04Rik, A930017M01Rik, Gnmt, Gsg1,
4922502B01Rik, BC026585, Tyrp1, Mlf1, Gm3916, Tmem37, Tmem181c-ps, Mlana, Spg21, Stum, Lrrc23, Akap6, 5730411F24Rik, Dynlrb2, Trappc11, Rrh, Fam234a, Tbxa2r, Lrat, 2900017F05Rik, Acap3, A930001A20Rik, Rdh5, Atp13a4, Zfta,
Zc3h3, Fam13a, Cyba, Tmt1a3, Cck, Antxr2, Kcnq4, Smpdl3a, Mppe1, Itgb8, Gstz1, Ca14, Flrt2, Abhd14b, Cutal, Serpine2, Ppfibp2, Timp3, Upk2, Cfi, Slc4a5, Iqcm, Ermap, Perp, Dand5,
Tspan10, Serping1, AI835735, Rnd3, Col4a3, Il18, 6720475J19Rik, Plin3, Gsta1, Pmel, D730045B01Rik, Spcs3, Rwdd4a, Aass, Chchd2l2, Tspo, Wipf3, Cnmd, Fgf2os, Slc2a12, Gstk1, Ctdspl, Kcnj13, Cltrn, C4b,
St3gal4, Ctxnd1, Ifitm2, Rgr, Cdcp3

Down-regulated or lower (270):
130004C03, 1500015A07Rik, 1700021A07Rik, 1700028E10Rik, 1700052M09Rik, 1700102P08Rik, 1810059H22Rik, 2500002B13Rik, 2610028D06Rik, 2610507I01Rik, 2810043O03Rik, 2900076A13Rik, 3010001F23Rik, 3110005L21Rik, 3110047M12Rik, 4732496C06Rik, 4833428L15Rik, 4930542D17Rik, 4930579G24Rik, 4933406J10Rik, 4933407I05Rik, 5330417H12Rik, 5330423I11Rik, 5730419F03Rik, 5730552O08Rik,
5930422O12Rik, 6330418B08Rik, 6430500C12Rik, 6430514K02Rik, 8030445P17Rik, 9330161A08RIK, 9430027B09Rik, 9430065F17Rik, 9630002A11Rik, A930018M24Rik, A930033H14Rik, A930041D05Rik, AA407107, Abhd14a, Adrb1, AI465300, AI605517, AI839979, Aknaos, Alox12e, Als2, Amacr, Angptl7, Ankrd33, Ankrd33b,
Apobec2, Arr3, Atp1a2, AU015105, AW011738, AY074887, AY512938, B430007K19RIK, B930025B16Rik, BC037032, BC065403, Bdnf, BE949265, Bfsp1, Bfsp2, C030034I22Rik, C230066G23Rik, C430042M11Rik, C80258, Ca15, Cacna1s, Cckbr, Ccl21a, Cd24a, Cenpm,
Cep44, Cep83os, Cfap251, Cfap96, Chac1, Cldn23, Clec18a, Cmtm3, Col27a1, Cryaa, Cryab, Cryba1, Cryba2, Cryba4, Crybb1, Crybb2, Crybb3, Crygb, Crygd, Crygf, Crygs, Csrp3, Ctse, D15Ertd529e, D4Ertd628e,
D5Wsu148e, D830025C05Rik, Dctn6, Dennd3, Dleu7, Dmbx1, Dubr, Dusp5, Dzip1, E530011L22Rik, Egr1, Ell3, Elovl2, Eps8l1, Erp29, Esco1, Espn, F2r, Fabp7, Fam110a, Fam219b, Fancc, Figla, Flt4, Fn3krp,
Fndc1, Fndc9, Fos, FUT10, Fut4-ps1, Fxyd6, G730007D18Rik, Glb1l3, Gm11696, Gm11772, Gm14288, Gm14290, GM19888, Gm2192, Gm2606, Gm3556, Gm3892, Gm3893, Gm4792, Gm8273, Gnat2, Gpat3, Gpx3, Grifin, Grin3b,
Guca1b, H2-T23, Has1, Heatr5a, Hdc, Hilpda, Hk2, Igf2bp2, Il36a, Itpripl2, Kcne2, Khsrp, Kif4, Klf10, Klhl4, Klk1b9, Krabd5, L3hypdh, Lim2, LOC100505027, LOC552873, Lpin1, Lrfn2, Lrrc49, Marchf6,
Mboat2, Mcm2, Mef2c, Minar2, Mip, Mir1931, Mns1, Mogat2, Mtmr7, Mto1, Myo7a, Nat8, Ncmap, Ndufs2, Nek5, Nhlh1, Nnmt, Nr4a1, Nyap1, Oosp3, Opn1mw, Opn1sw, Otoa, Pde6c, Pde6h,
Penk, Pkmyt1, Pkn3, Pla2g10, Plaur, Plekhn1, Pnpla1, Pou4f1, Ppara, Ppcdc, Ppm1j, Ppm1n, Prl3d1, Prph2, Prss22, Prss56, Pth2, Ptprcap, Pttg1, Pxt1, Rcn2, Rdm1, Rec8, Rgs5, Rhobtb1,
Rimbp3, Rmst, Rpe65, Rpl17, Rpl31, Rps9, Rsl1, S100a4, Samd11, Sema4c, Sfrp4, Sh2d1a, Shbg, Shc4, Slc16a3, Slc22a30, Slx1b, Snapc1, Sntg2, Speer4f1, Sprr2a1, Synm, Tcea3, Tex19.1, Tial1,
Tmem18, Tmlhe, Tnnt1, Trim17, Uap1, Ube4bos1, Ucma, Vgf, Wdr82, Wnt10a, Wnt3a, Xist, Yipf4, Zc3h4, Zfp429, Zfp52, Zfp69, Zfp874a, Zfp994, Sp2

Study: GSE3249
